# LJP009 PC3 24H-ponatinib-10

Organism: Homo sapiens
Source: Enrichr library LINCS L1000 Chem Pert
Set type: genes differentially expressed after treatment with a drug or compound
Resource: https://clue.io/

Up-regulated or higher (132):
ACKR3, ADD3, ADGRF5, AKR7A2, ALDH1A1, AMFR, ANOS1, ANXA1, AQP1, AREG, ARG2, ARPP19, ASPN, ATF3, ATP5F1D, ATP5MG, BBLN, BHLHE40, C3, CAMP, CCL20, CFB, COXFA4L2, CRYAB, CSRP2,
CST3, CXCL10, CXCL2, CXCL8, DDHD2, DDX3Y, DNPH1, EGFL6, EIF1AY, ELOVL5, ENO2, ENPEP, EPHX1, ESR1, EVL, EXPH5, FASTKD5, FGFR3, FHL1, FOLR1, GADD45A, GADD45B, GBP1, GFUS, GLIPR1,
GPX3, GRB14, GRIA2, GUK1, H1-2, HK1, IER3, IFI27, IFI44, IFIT1, IGFBP2, IGFBP3, IL6, IL6ST, ISG15, JUND, KRT5, LAMP3, LAPTM4B, LGALS2, LOX, LZTFL1, MBNL2, MCUR1, MDK,
METRN, MFAP3L, MLF1, MLF2, MXRA7, MZT2A, NFIL3, NINJ1, NME4, NMT2, NMU, NR1D2, NR4A1, NR4A2, OPHN1, PDE10A, PDK4, PECAM1, PLD3, PLXDC1, PRG2, PRKCI, PTMS, PTN, QDPR,
RGS5, RHOV, RPL22, RPS4Y1, RTN1, SCD5, SCNN1A, SDC2, SELENOP, SELENOW, SKP1, SNHG32, SOX17, SPARCL1, SPINT2, SUB1, SYNGR3, TCF4, TGFB1, TGFBR2, TIMP3, TNNT1, TPD52L1, TSPAN7, TUSC3,
UBE2M, UQCRQ, VEGFA, VTCN1, WIF1, ZNF331, ZSCAN18

Down-regulated or lower (92):
- ADAM10 (ADAM metallopeptidase domain 10)
- AMIGO2 (adhesion molecule with Ig like domain 2)
- ARHGEF18 (Rho/Rac guanine nucleotide exchange factor 18)
- ASXL2 (ASXL transcriptional regulator 2)
- AUTS2 (activator of transcription and developmental regulator AUTS2)
- B3GNT1
- BAG3 (BAG cochaperone 3)
- BAZ1A (bromodomain adjacent to zinc finger domain 1A)
- BUB3 (BUB3 mitotic checkpoint protein)
- CASP7 (caspase 7)
- CCNA2 (cyclin A2)
- CD58 (CD58 molecule)
- CDC20 (cell division cycle 20)
- CDC25B (cell division cycle 25B)
- CDCA4 (cell division cycle associated 4)
- CEACAM5 (CEA cell adhesion molecule 5)
- CRYBG1 (crystallin beta-gamma domain containing 1)
- DAAM1 (dishevelled associated activator of morphogenesis 1)
- DAG1 (dystroglycan 1)
- DNAJB1 (DnaJ heat shock protein family (Hsp40) member B1)
- DUSP4 (dual specificity phosphatase 4)
- DUSP5 (dual specificity phosphatase 5)
- EFS (embryonal Fyn-associated substrate)
- FERMT1 (FERM domain containing kindlin 1)
- FOSL1 (FOS like 1, AP-1 transcription factor subunit)
- GLRX (glutaredoxin)
- GNE (glucosamine (UDP-N-acetyl)-2-epimerase/N-acetylmannosamine kinase)
- GSPT2 (G1 to S phase transition 2)
- HK2 (hexokinase 2)
- HOXB7 (homeobox B7)
- HPGD (15-hydroxyprostaglandin dehydrogenase)
- HSPA2 (heat shock protein family A (Hsp70) member 2)
- HSPA8 (heat shock protein family A (Hsp70) member 8)
- HSPH1 (heat shock protein family H (Hsp110) member 1)
- IGKV1-5 (immunoglobulin kappa variable 1-5)
- JCHAIN (joining chain of multimeric IgA and IgM)
- KCNN4 (potassium calcium-activated channel subfamily N member 4)
- KIF2C (kinesin family member 2C)
- LSS (lanosterol synthase)
- MCM2 (minichromosome maintenance complex component 2)
- MCM5 (minichromosome maintenance complex component 5)
- METTL3 (methyltransferase 3, N6-adenosine-methyltransferase complex catalytic subunit)
- MKNK2 (MAPK interacting serine/threonine kinase 2)
- NAV2 (neuron navigator 2)
- NUP62 (nucleoporin 62)
- OPN3 (opsin 3)
- PAX5 (paired box 5)
- PCNA (proliferating cell nuclear antigen)
- PHLDA1 (pleckstrin homology like domain family A member 1)
- PLAAT3 (phospholipase A and acyltransferase 3)
- PLCXD1 (phosphatidylinositol specific phospholipase C X domain containing 1)
- PLIN2 (perilipin 2)
- POLE2 (DNA polymerase epsilon 2, accessory subunit)
- POU2AF1 (POU class 2 homeobox associating factor 1)
- PPFIBP2 (PPFIB scaffold protein 2)
- PPP3CA (protein phosphatase 3 catalytic subunit alpha)
- PRSS3 (serine protease 3)
- PYGB (glycogen phosphorylase B)
- RGS2 (regulator of G protein signaling 2)
- RRM2 (ribonucleotide reductase regulatory subunit M2)
- RRP1B (ribosomal RNA processing 1B)
- S100P (S100 calcium binding protein P)
- SCEL (sciellin)
- SEPHS1 (selenophosphate synthetase 1)
- SKP2 (S-phase kinase associated protein 2)
- SLC1A1 (solute carrier family 1 member 1)
- SLC2A10 (solute carrier family 2 member 10)
- SLC38A2 (solute carrier family 38 member 2)
- SLC5A3 (solute carrier family 5 member 3)
- SLCO4A1 (solute carrier organic anion transporter family member 4A1)
- SMC1A (structural maintenance of chromosomes 1A)
- SORL1 (sortilin related receptor 1)
- SPRR1A (small proline rich protein 1A)
- STAR (steroidogenic acute regulatory protein)
- SUV39H1 (SUV39H1 histone lysine methyltransferase)
- SWAP70 (switching B cell complex subunit SWAP70)
- SYNE3 (spectrin repeat containing nuclear envelope family member 3)
- SYNJ2 (synaptojanin 2)
- TACC2 (transforming acidic coiled-coil containing protein 2)
- TBC1D2B (TBC1 domain family member 2B)
- TBX3 (T-box transcription factor 3)
- TMEM97 (transmembrane protein 97)
- TOX3 (TOX high mobility group box family member 3)
- TRAPPC3 (trafficking protein particle complex subunit 3)
- TSPAN8 (tetraspanin 8)
- UBA1 (ubiquitin like modifier activating enzyme 1)
- WASHC4 (WASH complex subunit 4)
- WNT5A (Wnt family member 5A)
- XIST (X inactive specific transcript)
- XPO7 (exportin 7)
- ZMIZ1 (zinc finger MIZ-type containing 1)
- ZNF185 (zinc finger protein 185 with LIM domain)
